NRBP2 knockdown 96h PC3
Homo sapiens, Enrichr library L1000 Kinase and GPCR Perturbations

Set type: genes differentially expressed after knockdown, knockout, mutation or overexpression of the named gene
Resource: https://clue.io/

Up-regulated or higher (300):
MEP1B METTL22 ANKRD55 TAC3 CLCN5 C3orf18 GRN ACOX1 MECP2 PRKACG GNAT3 B3GALT2 SLAMF1 SCRIB ALDOA KRIT1 KLHL11 POLRMT MYDGF CLDN15 DLGAP1 CSTF2T CLEC3B LOC647070 RNF167
DUS4L AOC2 AAAS TRIM29 CACNA1D DLG2 SIAH1 RPS14P3 SYNJ1 PHF7 HAAO ZFYVE9 WDR25 H2BC14 ACKR5 POLR1HASP NDUFAF7 CNOT4 WTAP SMC6 TLX1 TAF6L LCT ZNF573 HOXA5
LOC202181 ZCCHC8 C22orf46P STX18 PRRC2A PLEK DOCK5 YPEL1 SCRG1 PHTF2 TNFAIP6 ZFP69B CD80 LIAS SLC24A1 SYNE1 LOC100287590 CDH8 MINDY2 KATNBL1 SLCO1C1 ZNF529 MYOC BARX1 SPRR1B
XCR1 NEMF RGS12 ERCC8 LIN37 NUDT7 ZNF814 SEMA7A HYAL2 RPL7 HK3 PSG1 GON4L ANKRD12 B3GNT4 KCNMB3 CEP152 HSD17B7 DENND5B ZNF408 RORB LRPAP1 FAM184A HHAT RC3H2
SPAG6 MTMR14 ELP4 TMPRSS11E FSCN3 NENF SAP30L-AS1 SETD6 FCGR2A TYR ZFTRAF1 KNTC1 SPATA31C2 REV3L ID2B CITED1 IL5 NXF2 NBR2 MEF2A CNOT8 PCDHGA9 FFAR3 PARP3 CIDEC
MCL1 TULP4 MIA2 PRB3 H2AJ MED12 ANKS1B ENOX1 DDI2 GABPB1-IT1 ZNF280B GLI1 PRSS8 ECM2 TNPO2 ADRA2A TBC1D9 CCDC15 RNF216 MYRIP PAAF1 RARA DDIT4 HPS5 MRTFA
GPD1 PELP1 ADGRE5 OR7E24 ATRX STX1A ALMS1 SEC14L5 MAP2K5 PRPF6 URGCP HBBP1 CATSPERZ ZNF701 FPGT RANBP2 HNRNPA1 STXBP5L RPS28 C2 KEAP1 PDE4DIP FADS3 SPATA6 SLC52A1
FGF13 POLR2A FUT2 KIR2DL2 NPHP1 UCP3 CCDC25 H1-6 BABAM1 ZNF224 TCF4 KIR3DL3 AGL NMNAT2 SSTR4 APC PRKCQ ZNF175 TBX4 ZNF3 MAD1L1 TNFSF12 SH2B1 SSH1 SOCS7
GNA15 PTPRF KCNB1 RXRB C22orf31 TMEM74B SZT2 FOXL2 FOS EEF2 PPP1R11 MED27 TNNI2 HSD17B14 HS3ST3B1 CDH22 RTL8A GIP CA1 ADIPOR2 ASPHD1 XYLB AHNAK PHGDH FIP1L1
NCLN DKKL1 H2BC11 STEEP1 METTL8 RET ACTN2 TUBA8 GAK CHRNA10 STAB2 ATRAID CALCOCO1 RB1 GK3 PEX5 LILRB5 YAP1 MACROH2A2 HEXIM1 PPP4R4 CD3E PRKCE FBXW11 WSCD2
ETV6 ZSCAN32 PC UST PSMB2 CCN3 BLTP1 OMG CBR4 CHST15 ABCC8 PRR3 PIGV SART3 DAPK2 FASLG C1QTNF3 MYO7A PBLD SMR3A MCC RAC1 NEK1 ZNF354A ATXN2L
GRB10 IL5RA NR3C1 DNAJC28 ABHD5 CNKSR2 PTPN14 PDGFA CDKL2 CCDC92 GUF1 CEP104 ZNF778 CHRD PCDH11Y PHF8 CTRL PPFIA1 LINC02249 PFKL PIN4 ZSCAN9 EIF1AY ARL4D INHBE

Down-regulated or lower (300):
AAGAB, ADAMTS13, ADCY10, ADGB, ADH1C, ADRB1, AKAP6, AMACR, ANTKMT, ANXA2P1, APOBEC3A, ARFGEF2, ARMC7, ARMC9, ASB1, ASMT, ATF6B, ATP1A3, ATP5F1C, ATP5IF1, ATP5MG, ATP6V1D, ATP6V1H, B9D2, BCAS4,
BIRC5, BMP6, BORCS6, C10orf95, C5AR2, CA5BP1, CACNA1G, CAPN10, CASQ2, CCDC198, CCDC33, CCDC70, CCDC82, CCR3, CCR6, CDY1, CEACAM3, CERK, CFAP410, CFAP43, CFAP74, CHRNB2, CHST10, CISD1, CLDN9,
CLTA, COPA, COX5B, CRCP, CTPS2, CWF19L1, DEPP1, DHX15, DNAJB12, DNM1, DNPEP, DPT, DTYMK, DYNC1I2, E2F1, EDDM3A, EEF1A1, EEF1G, EFHC1, EIF4A1, ELK4, EPS8L1, EWSR1, EXOSC1, F2RL3,
FAM174B, FANCA, FASTK, FASTKD2, FAT1, FLJ21369, FLT3LG, FOXA1, FUT7, FZR1, GABRG3, GCHFR, GDNF, GFER, GFI1B, GGA2, GGTLC1, GNGT1, GPATCH4, GPD2, GRIA4, GSK3A, GUCA1B, H2AC4, HACL2,
HBQ1, HCRT, HCRTR1, HEXA-AS1, HJURP, HLA-F-AS1, HOXB3, HOXC6, HOXD12, HROB, HS2ST1, IGF1R, IGLV6-57, IL17RC, IL2, IL36G, IL36RN, IL4, IL9, INVS, JMJD4, KCNC2, KCNK7, KIF1C, KL,
KLC2, KLF8, KLHL1, KLHL20, KLRC4, KPNA3, LINC00588, LINC01558, LLPH, LMX1B, LOC100506571, LONP1, LRAT, LRRC19, LRRC41, LYPLA2P1, MAB21L1, MAD2L1, MAGEB3, MAPRE3, MASP2, MATN2, MELTF, MLN, MOB4,
MOS, MPZL1, MRPL33, MRPS2, MTNAP1, MTNR1B, MUSK, MYH6, MYL7, NAGLU, NBEA, NEK2, NMRK2, NOL10, NPPC, NRDE2, NUP188, OPRM1, OR2H2, OR7E19P, OSGIN1, OTUD7B, P2RX3, PAICS, PAQR4,
PBOV1, PDCD6IP, PDHB, PDX1, PHOX2B, PIGC, PITPNA, PIWIL1, PLAGL2, POLR3F, POU3F3, POU6F1, PPIA, PPIAL4A, PPIL2, PPP2CA, PPP2R3C, PRIM2, PRR11, PRRG2, PSME2, PSMG2, PSPN, PTGES2, PURG,
PVT1, RAD50, RANBP1, RAPSN, RECQL5, REPIN1, REXO4, RHBDD3, RNF32, RPA2, RPL13A, RPL23A, RPL27, RPL30, RPL32, RPL37, RPL39, RPL41, RPL7A, RPS12, RPS18, RPS23, RPS24, RPS29, RRP1B,
RSL24D1, SC5D, SCAMP3, SDHB, SEMA4G, SLC12A4, SLC18A1, SLC1A3, SLC26A10P, SLC29A2, SLC35A1, SLC35F5, SLC38A12, SLITRK5, SNAPC4, SNRNP27, SNX29P2, SOX14, SPAG8, SPR, SPTLC1, SPTLC3, SSTR1, STAP2, SYP,
TAL1, TAS2R7, TBC1D13, TDRD1, TEX13B, TEX28, TFPI2, TIMM9, TLCD3A, TMC6, TMEM143, TMEM14B, TMEM161A, TMEM223, TMEM50A, TMEM50B, TMPRSS5, TNFRSF10C, TNK2, TP53AIP1, TPGS2, TPT1P8, TRAF2, TRGV5, TRIB3,
TRPA1, TSR1, TSSC4, TTC9, TTLL3, TTTY2, TYMS, UBE2N, UBXN1, ULK4, VENTXP1, VPS26C, WDR62, WNT8B, WRNIP1, WWC3, YTHDF3, ZKSCAN1, ZNF221, ZNF276, ZNF324B, ZNF41, ZNF446, ZNF507, ZNRF4
